SA-1921599
Homo sapiens, Harmonizome dataset LINCS L1000 CMAP Chemical Perturbation Consensus Signatures

Set type: small molecule perturbation
Association: gene-small molecule associations by differential expression of gene following small molecule perturbation
Measurement: gene expression by L1000 assay

Increased expression (1):
- IFNAR1 (interferon alpha and beta receptor subunit 1)

Decreased expression (1):
RPS4Y1
